RLN2
Homo sapiens, CM4AI KOLF21J CRISPRi Gene Perturbation Atlas, Harmonizome

Up-regulated genes (286):
NDRG1 IER5L CIMAP1B DUSP8 SLFN11 OGFR AADACL4 C1orf87 SAXO6 HPN XKR4 KLK11 CYSLTR1 DUOX2 KLHL1 OR52E6 HIF1A ARL8A BIRC7 ARHGDIG SHTN1 MYOZ2 HTRA4 CD48 TCAF2
NAPSA PLEKHD1 NOX3 NHLRC4 NOTCH2NLR CSMD3 NDC1 POLR2I TMEM45B C19orf73 RASL11A CNR2 TRPM8 FTH1 GFI1B IL17B LIAS JSRP1 RP1 MYRF FUT3 TEAD1 PDE3B MRC1 ALDH3B1
TM9SF4 LILRB5 SPNS2 PIGZ FAM163A ANPEP CIMIP4 CEACAM20 RNF151 FUT6 GPAT3 INCENP VMA21 BPIFB4 KLF4 ACOT1 GFRA3 NUDT3 CLRN2 ALKAL1 MIP APOB RNF183 SYNPO TSPAN19
PCDHGB2 PPARG CCNT2 ALPG SKOR2 DNAAF1 TDP1 ALDH1L1 CIMAP2 IZUMO3 STOML3 HSPA1L TMPRSS11D CCR6 CLIC3 SLC45A2 GNRH2 RDH16 COL15A1 ZFTRAF1 LOXL4 ANKRD63 RAB35 THEM5 VSTM2A
ZNF436 KRT23 LRRC70 LDB3 CPNE5 TREH TEX53 DLX4 SOCS1 DLK1 SMN2 KCNK13 TTC36 NOD2 CRB3 LGALS2 DES ZNF98 PCDHGC5 CD7 HCRTR1 CD8B LCAT MESP1 CD248
FAM9B CATSPERH GLOD5 BRDT ZSCAN22 FKBP6 EEF1A2 EID3 FCER1G SCAND1 ASPA CMTM5 RIBC1 RIIAD1 FAM50B DHH PARP10 ADAM12 SOFU1 APOA2 LYNX1 SH2D7 P2RY6 NRROS ITGAM
DNAH8 SPOCD1 PCARE FMO2 ICAM2 FAM110A CSNK2A3 NR4A3 ASCL3 LIMS3 MYO7A PRSS2 EIF1AX TAF1A SOX30 GRAPL USP26 BHMT OR2AT4 SNAI2 BDKRB1 TGM1 IRX3 UCP1 PCDH8
S100P AIPL1 TAS1R1 KLHL33 SFTA2 CPED1 NRAP EPHB3 YIPF7 PAPOLB SYCP3 NBEAL1 PLA2G2C CNOT6L TH TAFA3 GUCY2F FLACC1 CCDC9B RSPH6A ETNPPL MAPK14 SI SMIM35 PCDHGA12
RNASE4 TOP1MT GCM2 TROAP C2orf76 TLR7 TAF7 BATF CIMIP3 TM4SF19 FER1L6 F5 MS4A12 THOC6 MUC1 CACNA1S ATOH7 GOT2 STAT1 CLDN14 EMP1 NUP88 BAMBI CD160 TBC1D1
ACTL6B SURF6 KCTD15 SLC2A1 CALML6 TNFSF13 CH25H TERT CYTH2 LYPD5 IL33 ANKRD37 SCG2 GRM2 CFH GDPD4 PGAP4 UPK1B ERICH5 ID1 NDUFS7 OR6B1 SIM1 MOG FAM90A24
PATJ MSC CD300A DROSHA RIMBP2 ZNF850 FAM149B1 VSTM5 BDKRB2 FGF8 EGFL6 GPR50 ARMS2 SERTM1 SV2A WNK2 C6orf52 THRSP LCN12 GPR173 ZNF750 LRCOL1 PPP1R27 LRRC46 PRSS55
KCNA7 MEP1B TMEM86B LRRC19 OR10A2 GPR62 ACTL8 TMEM272 INHBC TFRC SLC35G5
